# Up-regulated Genes In The Heart Of Dox Treated FRDAkd Mice At 20 Wk GSE98790

Organism: Mus musculus
Source: Enrichr library HDSigDB Mouse 2021
Set type: gene signatures collected for Huntington's disease research
Resource: https://www.hdinhd.org/

Genes (119):
C1qb, Mvp, Lpxn, Slc11a1, Sema3f, Chchd6, Arhgap30, Tmem43, Cyb5r1, Ms4a7, Aif1, Adgre1, Prkcb, Scamp5, Cstb, Plaa, Psat1, Nupr1, Dok3, Blvrb, Gdf15, Snx10, Wt1, Skap2, Tnxb,
Lhfpl2, Ecm1, Slc4a1, Mmp14, Svep1, Uap1l1, Tyrobp, Mthfd2, Lgmn, Trib3, Slc7a5, Tlr2, Hmgn5, Ncf4, Ccl8, Sh3bp2, Lmna, Itgb3bp, Clec4d, Icam1, Ccl4, Ednrb, Aldh18a1, Aldh1l2, Hmox1,
Dab2, Srxn1, Rab32, Nme1, Fcgr2b, Cox6a1, Arrdc4, Lgals3, Appl2, Hvcn1, Pamr1, Trem2, C2, Cxcl3, Thbs2, Grn, Aebp1, Gng2, Apoe, Arpc1b, Gpnmb, Shisa5, Cd68, P2ry13, Unc93b1,
Cd84, Vsig4, C1qc, Asns, Ddr1, Slc40a1, Mmp2, Lcp1, Sfrp2, Nme5, Epdr1, Slc7a3, Lgals3bp, Nacad, Myo1f, P2ry6, Atp6v1h, Slc15a3, Atf4, Cd44, Slc25a39, Nckap1l, Ctsz, Pmm1, Atp6ap2,
Atf5, Coq10b, Eif4a1, Lrp12, Igf1, Sash3, Ccn4, Sirpa, Clu, Chac1, Vat1, B2m, Anxa3, Cd52, Man2b1, C4b, Pacrg, Psip1, Mllt11

Study: GSE98790
